Organism: Homo sapiens
Source: Enrichr library Sciplex Drug Perturbation Signatures 2025
Set type: genes differentially expressed after treatment with a drug or compound
Resource: https://jaspar.elixir.no/

Up-regulated or higher (500):
ABCC1, ABCC2, ABHD2, ABHD3, ABI2, ABL1, ABL2, ACACA, ACAD10, ACLY, ACTN4, ADD1, ADGRE5, AFAP1, AFF4, AFTPH, AGPS, AIMP2, AKAP10, AKAP12, AKR1B10, AKR1C2, ALDH3A1, ANAPC16, ANK3,
ANKRD28, ANKRD30BL, ANKRD36C, ANTXR1, ANXA1, ANXA4, AOPEP, AP1G1, AP1S3, AP2M1, APPBP2, AQR, ARB2A, ARFGEF2, ARHGAP11B, ARHGAP18, ARID1A, ARRB1, ARSL, ASH1L, ASTE1, ATG9A, ATP1B1, ATP1B3, ATP2B1,
ATP2B4, ATP5F1A, ATP5PD, ATXN1, ATXN2, AUP1, AUTS2, BASP1, BCAP31, BECN1, BICC1, BLTP2, BLVRB, BMPR2, C1GALT1, CADM2, CALM2, CALR, CAMK1D, CAMSAP2, CAPZB, CASK, CAVIN1, CBR1, CCDC47,
CCDC88A, CCNJL, CCNK, CCNY, CD81, CDC42BPB, CEACAM6, CELF1, CELSR1, CEMIP2, CENPP, CEP120, CEP290, CFAP20DC, CFH, CHAF1A, CHCHD3, CHD1, CHMP4B, CKAP4, CLEC16A, CLINT1, CLIP2, CLIP4, CLPTM1,
CLU, CNKSR3, CNTN1, COL26A1, COP1, COPS3, CORO1B, COX14, COX4I1, COX6C, CPEB4, CPLX2, CREBBP, CTBP2, CTDSPL2, CUEDC1, CUL4B, CUX1, CXXC1, CYB561, CYRIB, DCAF10, DDB2, DDOST, DDRGK1,
DENND4B, DENND5B, DENR, DGKD, DHCR24, DHX15, DHX34, DIAPH1, DIDO1, DLG1, DNAJC1, DNAJC7, DNASE2, DNM2, DNMT1, DOK4, DPP8, DPYSL2, DSCAM, DST, DTNB, DYNC1LI2, DYNC2I1, EDF1, EFCAB14,
EIF1, EIF5B, EMP2, ENO1, EP300, EP400, ERC2, ERICH1, ERRFI1, ETHE1, EVA1C, EVPL, EXOC6B, EXTL3, FADS2, FAM114A1, FANCA, FANCI, FANCL, FANCM, FASN, FBXO36, FBXW7, FCGBP, FDPS,
FDXR, FER, FGFR1, FOXJ3, FOXK1, FOXK2, GALNT1, GAPDH, GATA3, GATAD2B, GCLC, GDE1, GLRX3, GNPDA1, GOLGA1, GPC6, GPX2, GRAMD1B, GRB2, GSK3B, GTF2E2, GTF2I, H2BC5, HAT1, HDAC4,
HEBP2, HECTD1, HELZ, HFE, HGSNAT, HIBADH, HIF1A, HIPK2, HMGB1, HNRNPR, HOMER2, HSPG2, IGF1R, IMMT, INTS6, INVS, IP6K1, IPO8, IQGAP2, IRAK2, ITFG1, ITGB5, JADE3, JUP, KANK1,
KARS1, KCTD13, KDM4C, KIAA0319L, KMT2A, KMT2C, KMT2E, KRCC1, KRT8, LAMP2, LARP1, LCOR, LDHA, LDLR, LGSN, LIMD1, LIX1L, LMAN2L, LMNA, LPCAT3, LRBA, LRCH3, LRIG1, LRRFIP1, LYPLA1,
MAML2, MAP2K1, MAP3K1, MAP3K5, MAST2, MAVS, MBNL2, MBOAT7, MFF, MGST1, MICU1, MIER1, MINK1, MITF, MLLT10, MMS22L, MPZL1, MRPL12, MRPS11, MRTFA, MSL1, MTDH, MTIF3, MUSK, MYDGF,
MYO18A, MYO1E, MZT2B, NACC2, NASP, NAT10, NCOA3, NDUFB10, NDUFV3, NEBL, NEDD4, NEIL3, NFE2L2, NINL, NLGN4Y, NOCT, NPR2, NPRL3, NR6A1, NRAS, NRDC, NRIP1, NSA2, NSD1, NSD2,
NUCB1, NUDCD1, NUFIP2, OSBPL3, OXNAD1, PA2G4, PACS1, PAFAH1B1, PAICS, PALS1, PARD6B, PAWR, PBX1, PCDH9, PCLO, PCNX1, PCNX2, PDE4D, PDE8A, PDS5A, PDS5B, PDSS2, PDXDC1, PERP, PFN1,
PHACTR4, PHC3, PHF20, PICALM, PIGF, PIGT, PITPNC1, PKM, PLAGL1, PLEKHA6, PLPP1, PMEPA1, PNKP, PNN, PNPLA8, POLR2E, PPARG, PPM1G, PPM1H, PPP1CA, PPP1R12B, PPP2R1B, PPP3CA, PRKCE, PRKCI,
PRKCSH, PRKRIP1, PRP4K, PRPSAP2, PRSS23, PSMB5, PSMD5, PTMS, PTP4A1, PTPN13, PTPRJ, PTRH2, RAB10, RAB22A, RABAC1, RABL6, RAD18, RAD51B, RBBP6, RBFOX3, RBM6, RCAN2, RDH11, RECQL, RERE,
RGS17, RHOD, RHOT1, RMP64, RNASE3, RO60, ROBO1, RPL11, RPL18, RPL27A, RPL29, RPLP0, RPRD2, RPS19, RPS23, RPS6KA3, RRAS2, RRBP1, RSPO3, RSRC1, RSU1, S100A10, S100A6, SAMD8, SARM1,
SASS6, SCARB2, SEC23IP, SEC24B, SEMA3C, SENP5, SEPTIN6, SETBP1, SETD2, SFT2D2, SGCD, SHLD2, SLA2, SLC15A4, SLC1A5, SLC25A12, SLC25A3, SLC35F3, SLC35F6, SLC38A6, SLC39A11, SLC39A6, SLCO3A1, SMAD6, SMCHD1,
SMG6, SNX27, SPATS2, SPOP, SSH2, STAT3, STAU1, STIM1, STRN3, SUPT6H, SUZ12, SYT1, SYTL2, TAF12, TAF1D, TANGO2, TANGO6, TBC1D17, TBC1D32, TBC1D4, TBC1D5, TBCD, TCF12, TCF7L2, TFE3,
TGFB2, TKT, TLE5, TM9SF4, TMCC1, TMEM123, TMTC3, TNRC6A, TOP6BL, TPST1, TRAK1, TRAPPC9, TSLIG1, TTC7A, TUBD1, TUT4, TXNRD1, UBA1, UBA3, UBA6, UBASH3B, UBE2E2, UBE4B, UBP1, UGDH,
UPF3A, USP37, USP49, UTRN, UTY, VMP1, VPS13A, VPS45, WAC, WAPL, WDR33, WDR70, WNT7B, WWTR1, YLPM1, ZER1, ZFHX3, ZFR, ZMYM2, ZMYND8, ZNF217, ZNF235, ZNF236, ZNF260, ZNF573

Down-regulated or lower (499):
GCN1, ABCF2, WDR59, EDARADD, ZDHHC20, WWOX, RBFOX2, SPNS1, IGBP1, RNF130, RABEP1, CP, SBF2, UCHL1, ATAD2B, ATAD1, NHS, MYO1D, CDC42SE2, ARHGEF28, RPS3, RALGAPA2, ZDHHC21, PMM2, USP36,
UBR3, KYNU, EFTUD2, TMEM117, GOLGB1, NDUFS4, RPL3, TLN1, PLEKHB2, CSNK2A2, MAP4K3, SRPK2, DHX9, RHPN2, BAX, MAPK1IP1L, CPPED1, PHLDB2, GBE1, AGR2, ENSA, LIMCH1, PUS7, TBC1D22A, PTPRF,
IBTK, CENPE, BTBD9, GTF2IRD2B, MKLN1, ZNF124, CCSER2, CENPF, ANAPC5, TANC1, ZNF106, SQSTM1, AKT3, KMT5B, PRRC2B, ATP2A2, LLGL2, WWP2, NUP133, MAP3K14, NPM1, HSP90B1, RSF1, SND1, HNRNPA3,
HADHA, HDLBP, TMED10, GPRIN3, CDCA2, NFIA, CEP95, CAPNS1, ARIH1, LAMB1, NSMAF, FNDC3B, RUFY1, SHTN1, CDC27, RPL10A, EHBP1, COPA, PPP2CB, DAPK1, USP9X, KLF7, USP14, TUBB, FAM234A,
UCK2, DOCK1, LRRK1, FBXO11, MTHFD1L, TOP2A, MLXIP, HSP90AB1, DSG2, TRA2B, TRPM7, MDM2, RAB1A, MLPH, OSBPL9, GALNT2, KRT18, CDKAL1, ARL15, FAM107B, RNF115, HSD17B11, APLP2, TACC2, RBCK1,
PFKFB3, MGAT5, AHNAK, EIF3I, UBE2E1, ACTN1, OPHN1, PDIA6, BPTF, ZP3, PDHX, RPS20, MTUS1, IRS2, PSD3, R3HDM1, PDE1C, B4GALT1, RFX1, EIF4B, PRPF40A, WDR45B, TOGARAM1, SDCCAG8, ERBIN,
TPM4, KLF3, FGD6, LTBP1, RNF216, TMEM87A, PHLPP1, NAA15, PLCH1, STAG2, BABAM2, OSBPL8, COL5A2, PRRC2C, SMAD3, FILIP1, ABI1, NFATC2IP, CNTNAP3B, PRPF8, PROC, XPO1, EPN2, ARF4, TPR,
SHLD1, PDE7A, VCP, TTC28, TAF15, RPL7A, CSTPP1, HMGCS1, LRP6, COMMD1, ZNF146, SRSF4, YWHAQ, DNAJA1, MSI2, RUFY2, RGS20, UTP6, PIR, LRPPRC, SEPTIN9, NCOR2, VRK2, SBNO1, MSN,
THSD4, LDLRAD3, P4HA1, FTH1, DARS1, PGM2L1, BMPR1B, LASP1, TFAP2A, SCAF11, ST7L, DHRS3, COL4A5, ATRN, GPRC5A, DIP2B, CEP135, HSPA5, METTL16, KDM5A, TPI1, CD99L2, EIF3A, NT5C2, SHANK2,
MICU2, PLA2G4A, CACNA1D, TSC22D1, CPEB3, IGFBP3, PRKDC, TPCN1, EML4, EIF3H, PDLIM5, CTDSPL, ARID4B, PPME1, ATAD2, USP34, OSMR, QRICH1, RACK1, COX8A, SPRED1, FBXO17, CORO1C, GTF2F2, NOL10,
RCN1, KRT81, ICE1, DNAJC10, PRKN, GMDS, ZNF532, ZFYVE9, VEZT, EVI5, GSR, RAP1B, MEIS3, CTSB, PLAUR, RFX3, MYLK, CANX, EDEM3, PARD3, MFHAS1, AHI1, STK32B, JPT1, DZIP1,
SLC2A13, LNPEP, HDGF, DCBLD2, SENP6, NF1, PARM1, ZNFX1, SFMBT2, NRCAM, API5, PPP1R13B, SLC39A14, RPS5, EIF2AK2, MTFMT, RPS17, DYM, CNTNAP3, RALA, COQ10B, NRDE2, CMIP, FLNB, TARS1,
SRRM2, RBM3, GRAMD1A, ARID1B, TTC17, YWHAE, SERF2, ANKRD30A, TTC3, PLK2, GIPC1, NIPBL, AGAP1, YIPF4, CLDN2, KIF14, PTGR1, TASOR2, NUP210, RPS16, NDUFS1, PIAS1, RPS27, SMC3, ILF3,
CHKA, CLCN3, FAF1, SH3RF1, NTN4, AHCYL1, KIF4A, CCDC138, RPS21, RIN2, PM20D1, NUAK1, KDELR1, WNK1, EIF2A, ABCC4, SMARCA4, ZNF652, FAR1, KDM3B, TGOLN2, GLG1, COL27A1, SINHCAF, RPL37,
RB1CC1, NPLOC4, NCAPG, DPH6, MYH9, CCDC92, CUL4A, PRC1, FN1, ANO6, KRT7, CLSTN1, FRS2, PRG2, FBXW8, TRERF1, PBRM1, PRKCA, DGUOK, DNAJC5, LCLAT1, TPD52, FAM120B, KIFC3, CLASP1,
ANKRD11, HOOK3, PDE4B, NSUN6, TFPI, TTC13, GOLM2, GOSR1, NT5DC1, EIF5AL1, HNRNPD, RNF19A, UBQLN1, AFF1, SLC7A11, FRMD5, EYA4, CSNK1A1, SPATS2L, TNKS, RNF38, CNTLN, EIF2AK4, WIPF1, CD46,
EZR, SMURF1, CRIM1, MCU, PRPF3, TAF1B, MUC5AC, BIRC6, HSP90AA1, LDHB, MTF2, INTS2, ARHGAP24, VIM, LIPH, MIA3, SYNE2, LONP2, MTHFD1, WDR72, CLIP1, PSMF1, PHLPP2, HSD17B14, CMTM8,
PTEN, DDX46, PSIP1, CYP24A1, MYADM, RPS11, PPP5C, MUC5B, RPL23A, DIAPH3, ASAP1, GPCPD1, JMJD1C, KCNT2, SLC4A7, SLC3A2, RPS25, RALGAPA1, LITAF, TBC1D8, NBEA, NEDD4L, ZBTB20, IQCE, SNRPA,
PSME4, SUCLG2, ANKAR, NIPSNAP1, EPS8, GALNT15, PTPRA, AVL9, PCDHB16, SNX3, RBM39, SMURF2, SVIL, UBE2G1, FTL, HSPA9, ZNF609, ALS2, HECTD4, ITGB1, MVP, FAM177A1, CCND3, ANP32B, AKR1C3,
TPRG1, BCL7A, KCMF1, ACTG1, TNFRSF10B, MAN2C1, ABCC3, FNDC3A, LPGAT1, TBCA, NRF1, NRP1, LNX1, MED13L, MED12, SKIL, MTCL2, RIOK3, HEATR5A, RALY, SF3B1, SLC25A43, CTNND1, DENND5A

Gene set: A549 MERCAPTOPURINE 1ΜM 24H
